CPC008 HT29 6H-ncgc00167097-01-10.0
Homo sapiens, Enrichr library LINCS L1000 Chem Pert

Set type: genes differentially expressed after treatment with a drug or compound
Resource: https://clue.io/

Up-regulated or higher (19):
- ANKRD26 (ankyrin repeat domain 26)
- CACYBP (calcyclin binding protein)
- CALCRL (calcitonin receptor like receptor)
- CALM3 (calmodulin 3)
- CCL18 (C-C motif chemokine ligand 18)
- CD33 (CD33 molecule)
- CHCHD7 (coiled-coil-helix-coiled-coil-helix domain containing 7)
- CRTC3 (CREB regulated transcription coactivator 3)
- CRY2 (cryptochrome circadian regulator 2)
- CRYZ (crystallin zeta)
- DECR2 (2,4-dienoyl-CoA reductase 2)
- FLNA (filamin A)
- ITCH (itchy E3 ubiquitin protein ligase)
- KIAA0753 (KIAA0753)
- LINC03124 (long independently transcribed non-coding RNA 3124)
- NRIP1 (nuclear receptor interacting protein 1)
- PTPRC (protein tyrosine phosphatase receptor type C)
- STK10 (serine/threonine kinase 10)
- TIPARP (TCDD inducible poly(ADP-ribose) polymerase)

Down-regulated or lower (18):
NRG1, TM4SF1, TAOK2, LPGAT1, PRPF18, TCF20, DDIT4, ATP2B2, IFNA2, IGFALS, ASGR1, DERA, TUBB6, RREB1, ASPN, LHCGR, C6orf62, ANK2
